Diammonium Glycyrrhizinate_C32
Homo sapiens, Harmonizome dataset Tahoe Therapeutics Tahoe 100M Perturbation Atlas

Diammonium Glycyrrhizinate perturbation in C32 cell line (Tahoe Therapeutics)

Set type: drug perturbation
Association: gene-drug perturbation associations by differential expression of gene following drug perturbation
Measurement: gene expression by RNA-seq

Increased expression (100):
IGFBP5, NDRG1, GPC6, MAGI2, NLGN1, VIM, MT2A, TMSB10, ENO1, HSP90AB1, VGF, AKAP12, IMMP2L, HSP90AA1, MDGA2, TIMP3, ASPH, CENPF, GBE1, CD109, IGFBP3, NUCKS1, TAGLN2, TANC2, B2M,
HILPDA, PLOD2, SCD, PTK2, PKM, ITPR1, PCDH7, CTTNBP2, PLIN2, IFI6, MAML3, TPI1, FMNL2, RPL37A, PITPNC1, ENO2, HLA-B, P4HA1, ZMIZ1, PRELID2, PTPRM, PHF21A, RPS12, LDHA, FTL,
CALM1, KIRREL1, ZNF638, PGK1, GDF15, RPL3, HLA-A, CLMN, ADM, MRPS6, SLC2A3, PFKFB4, YWHAG, ESYT2, RPS19, MEF2A, IFITM1, RPL23, RPS3, KMT2C, ERO1A, GALNT18, RPL12, TBC1D22A, NBAS,
FNDC3B, SOX5, POTEF, INPP4B, PARVB, PTMA, IGFBP2, KTN1, LGALS3, PTPRF, MARCKS, ZNF704, EEF2, HOMER1, FYN, SLC5A3, ATP1A4, FAM162A, HSP90B1, CALD1, ATXN1, UQCRB, DDIT4, IFITM3, TAC4

Decreased expression (100):
FN1, FMN1, GAPDH, NPC1, COL19A1, PTPN12, DCBLD2, VCL, WWTR1, PI15, NCOA7, UBE2H, RTN4, TNNC1, LUC7L2, NAMPT, INPP5F, SERPINE2, RHOJ, EPS8, BRAF, ANKRD28, IFI16, SRPK2, MITF,
CDC73, PPFIBP1, ADNP, ACTG1, TANC1, NFKBIZ, RBM33, PUM2, MDM2, PDLIM5, SMURF1, KDM3A, CDH19, POLR2A, PABPC1, RPS6KA3, ITPR2, ARFGEF2, SPRED2, APP, ABL2, RBM39, MRTFA, MED13L, ICAM1,
DSTYK, LIMA1, ATF6, CPEB2, PPP2CA, CTNND1, A2M, PAN3, ARHGAP5, NEK7, IER3, USP53, HMCN1, MKLN1, HBP1, AHR, RAB7A, BRIP1, TMEM168, FUS, PDE10A, CNOT4, MORC3, ZC3H11A, ZKSCAN1,
STAT3, DUSP6, FHL2, DMD, VMP1, FBXO11, COG5, ZFAND6, JMJD1C, FAF1, MARCHF7, ZNF644, CAPZA2, TRIB1, SMURF2, RABGEF1, LRCH3, ANKRD17, RAD21, PDE4D, TCF12, UBE2D3, SENP6, TM4SF1, MYSM1
